# HMBS

Organism: Homo sapiens
Source: Harmonizome dataset CM4AI KOLF21J CRISPRi Gene Perturbation Atlas
Set type: gene perturbation
Association: gene-gene perturbation associations by differential expression of gene A following perturbation of gene B
Measurement: gene expression by RNA-seq

hydroxymethylbilane synthase. This gene encodes a member of the hydroxymethylbilane synthase superfamily. The encoded protein is the third enzyme of the heme biosynthetic pathway and catalyzes the head to tail condensation of four porphobilinogen molecules into the linear hydroxymethylbilane. Mutations in this gene are associated with the autosomal dominant disease acute intermittent porphyria. Alternatively spliced transcript variants encoding different isoforms have been described. [provided by RefSeq, Jul 2008] (NCBI Entrez Gene Database, 3145)

Increased expression (373):
CFAP157, SGPP2, RPL10A, LY6G6D, C6orf118, DDX4, C3orf80, ADRB1, GPR35, APOBEC3H, PROKR2, DPRX, PPY, RPS20, OAZ3, DPF3, NPFFR1, SLCO1C1, ANXA8, GJA3, CLEC4D, LRRC63, PEAR1, TGM7, DUOXA2,
SLC6A2, SLC5A7, SLC5A1, IL10RA, TEX35, LYZL2, COL19A1, AGBL4, CIB3, DNAJC5B, FOXQ1, CSF3R, FAM47C, ACSM5, SIX2, XPNPEP2, DMTN, TOPAZ1, PRSS51, C9orf50, EXOSC7, NYAP2, LAMP3, CHAD, RNF224,
AGTR1, FUT6, POTEI, MBOAT4, NUTM2A, TSPAN32, TREML1, SPP2, MS4A14, TOMM20, DEFB124, ADAMTSL2, SLC9C2, ABRA, SPINT3, OCM2, ZNF35, SMIM5, ATOH8, DIO3, LGALS4, C1GALT1C1L, THSD4, CD69, HMX2,
C2orf78, MNX1, MFAP4, PDIA2, SPAM1, BSND, KLRK1, CYP4A22, KCNK15, SLC46A2, CHRNG, RAX, UNC13C, OR51I2, CDKN2B, CACNG3, ASCL1, ASCL2, LPA, BLK, SIRPB2, CEACAM21, SDSL, USP45, PDF,
C8G, SLCO2B1, DNAAF1, MORN5, SIGLEC15, ZG16, NR5A1, CEACAM5, RSPH4A, IL36R, ENTPD8, LOC124901872, ALOXE3, DSC1, RPS3, RPL24, TMPRSS4, AVPR1A, NCR3, MCHR2, CLEC18B, LGALS9B, DUSP29, H2BW2, CPNE8-AS1,
SPEGNB, CFB, SPMIP7, TBXT, LAMB4, EEF1A1, OR13G1, NKX6-2, ROS1, SLA, CES4A, SELE, H3-5, ENTPD2, RORC, RSAD2, C4orf17, OR6C1, DAO, OR56A4, C10orf67, CACNA1S, OR5AU1, TUBA3E, RPS16,
RPS10, TAS2R5, CHRFAM7A, CPO, LIPJ, ZAR1, FBXO39, PCDHA3, CCIN, CEBPE, EBLN1, PRR4, CCR8, S100B, ALG10B, MOV10L1, SERINC4, OR13H1, GATA2, FAM163A, PIWIL3, TIGD3, EFCAB3, SERPINB11, THTPA,
AQP9, ESYT2, IL6, ADGRG1, OR52E4, HERC4, CADPS2, RNF31, MYH3, NACAD, DDIT3, CD68, CDK20, STX16, RPS8, GULP1, COX15, RPS27A, ARFGAP2, RPL10, EIF1B, MLX, RPS9, OVCH2, PHF11,
ELP2, KIAA0825, CHURC1, CDK5RAP3, AFG2A, GTF2A1, CNOT11, SPART, RPS4X, ZSCAN9, RPL15, RPL13A, GRK3, NDUFAF7, TMEM64, ACTG1, LEFTY1, WRN, SMIM10L2A, DCAF13, RPL18, SGK2, RAB42, WNT16, RHNO1,
RPS14, FADD, RPL30, SLC22A1, PEG10, ICA1, BCAS3, PARD6A, NRROS, VEGFD, TMEM151A, ALS2, TPT1, TSHZ2, SLC4A5, PRDX5, RPLP1, NOP16, LYST, DUSP5, PRAG1, RPS18, CALCR, PLPP1, DTNA,
TSSC4, WBP2, RPS12, NDUFV2, RPS3A, RPL5, TMED4, RARRES2, SLC25A6, AEBP2, CSNK2B, HEY2, BRIX1, ITGA2B, PTPRE, RPL13, NHERF2, KIF5C, HSPA8, TUBA1A, PSMB5, ADCK1, PKP3, PRKAA2, ZNF706,
USP6, RPL8, UGP2, FSIP2, OXA1L, RPL9, RPL12, AP3M1, STC2, APOE, SH2B1, CALU, ARF5, SDE2, SNX13, ZMYND19, RPS11, RPL7A, DPP8, RPLP2, PEX11B, STXBP5L, FLVCR1, TPI1, THBS2,
MGLL, RPL29, LRIG2, BLTP2, JUND, CHAC1, TTI1, DNAJB11, SPG21, RBFOX1, PLAAT3, CBR1, PADI3, AGBL1, CDH22, ANKRD33, AGA-DT, GLRA3, MDFI, SGCZ, TMEM232, RHOB, SUCLG1, WDR74, RPSA,
CPEB1, IGFBP3, NGF, TADA1, ZNF649, RPIA, WLS, PRKG1, PCDH18, BBC3, AHSP, LRRTM4, TTC12, TMEM150C, RAC1, TAF1A, EIF1, TMEM254, SLC35E2B, DNAH5, PLPBP, SEH1L, ZCCHC24, FGF2, FTL,
CSTF1, SNTB2, RPL32, DDX50, PUM3, SEC23B, GLTP, PRICKLE1, SIRAL2, HINT1, ZNF785, PFN1, RNPC3, RGPD2, DHX58, OGFOD1, OSGIN2, RPS2, NDUFAF3, LENG9, RPL39, KMT2E, MTPAP

Decreased expression (191):
MEP1B, SLA2, TP63, ZSCAN22, OTOF, INHBC, C1orf116, H2BC14, GBA3, NTRK2, SCN2A, SRSF7, ADAMTS4, GRHL3, HSPA1L, S100Z, ENPP6, MUC6, ZFP57, HES2, ATOH7, CEACAM20, GPR179, LEMD1, SHISA3,
GPRC5A, PSCA, TAL2, FGF16, FGF9, THPO, IMPG1, RHCE, TRPC7, RAG2, NECTIN4, DNAI7, SLC22A24, C7orf57, CAPN11, NPIPA6, SFTA2, XXYLT1, C5orf47, OR2A42, SFRP1, CGNL1, MIPOL1, DNMT3B, FAF1,
HMCN2, TRPV4, TSLIG3A, UGDH, ARRDC4, RBBP4, SCUBE3, NUP107, ATXN7L2, ASB2, TRPV1, RND2, PXDNL, HCN1, GOLGA7, MOK, RNF168, H2BC21, ZNF583, NCAM1, ZNF616, NSD1, ZNF696, SLC44A2, ABTB1,
GREM2, C2CD4C, EPHA8, THRA, IFT46, SLC44A4, PDIA5, OR56A1, ALKBH3, CLVS1, ZNF775, CDH4, PHEX, BRD7, CSE1L, NCMAP, SPMIP6, NECTIN1, TCF19, GTPBP2, MAOA, CNDP1, ZNF417, MCMBP, IKZF2,
CUL4B, TXNIP, STK31, RPRD2, ZNF165, BMPR1B, PHF13, POLR3K, FGFR4, NBPF8, GMPPB, UHRF1, ARIH2, MYO9B, SHISA6, INSIG1, BAHD1, GGA2, ITGAE, SLC25A14, LGALS7B, POLR3A, TWNK, RAF1, HNRNPH1,
ARSA, ADRA1D, FBXO10, EYA1, LUZP1, CRELD2, NAIP, PPHLN1, CXCL5, RNF38, NLGN3, MED13L, ZNF618, LINGO3, GNL3L, SMC1B, GABRB2, VWF, MID2, AKR1E2, AKAP7, GALNT4, EGFL8, USP11, RPP14,
USP37, DHX15, POLD3, RIMS1, IFT52, RAB5B, MTNAP1, PIAS4, F13A1, BOLA3, SEMA5B, TFF3, MRFAP1L2, HMGB1, GZF1, RBBP5, KIF1B, RTL8A, PAK1, MARCHF7, REL, SEC24D, PTPRD, VANGL1, AVL9,
ENTPD6, EXT2, LSAMP, LPL, FTSJ3, IFI35, TIMM50, YTHDF1, DZIP1L, PDGFD, SOAT1, ODAD2, MOXD1, TCEAL9, MTFR1L, TMEM131L
